EX229_SW 1271
Homo sapiens, Harmonizome dataset Tahoe Therapeutics Tahoe 100M Perturbation Atlas

EX229 perturbation in SW 1271 cell line (Tahoe Therapeutics)

Set type: drug perturbation
Association: gene-drug perturbation associations by differential expression of gene following drug perturbation
Measurement: gene expression by RNA-seq

Increased expression (100):
- HSP90AA1 (heat shock protein 90 alpha family class A member 1)
- BIRC3 (baculoviral IAP repeat containing 3)
- HSP90AB1 (heat shock protein 90 alpha family class B member 1)
- CXCL8 (C-X-C motif chemokine ligand 8)
- PABPC1 (poly(A) binding protein cytoplasmic 1)
- HIVEP2 (HIVEP zinc finger 2)
- INTS6 (integrator complex subunit 6)
- TAF1D (TATA-box binding protein associated factor, RNA polymerase I subunit D)
- ANXA1 (annexin A1)
- ZSWIM6 (zinc finger SWIM-type containing 6)
- ASPH (aspartate beta-hydroxylase)
- HSP90B1 (heat shock protein 90 beta family member 1)
- SLC2A3 (solute carrier family 2 member 3)
- DTNA (dystrobrevin alpha)
- NAP1L1 (nucleosome assembly protein 1 like 1)
- NPM1 (nucleophosmin 1)
- KCNMA1 (potassium calcium-activated channel subfamily M alpha 1)
- PALM2AKAP2 (PALM2 and AKAP2 fusion)
- EEF2 (eukaryotic translation elongation factor 2)
- SQSTM1 (sequestosome 1)
- TPT1 (tumor protein, translationally-controlled 1)
- TXNRD1 (thioredoxin reductase 1)
- RPS12 (ribosomal protein S12)
- SET (SET nuclear proto-oncogene)
- NUFIP2 (nuclear FMR1 interacting protein 2)
- EIF1 (eukaryotic translation initiation factor 1)
- ENO1 (enolase 1)
- HSPA8 (heat shock protein family A (Hsp70) member 8)
- GOLGA4 (golgin A4)
- HSPD1 (heat shock protein family D (Hsp60) member 1)
- RPL23 (ribosomal protein L23)
- EEF1A1 (eukaryotic translation elongation factor 1 alpha 1)
- HNRNPA2B1 (heterogeneous nuclear ribonucleoprotein A2/B1)
- RPL26 (ribosomal protein L26)
- B2M (beta-2-microglobulin)
- BRD2 (bromodomain containing 2)
- RPL37A (ribosomal protein L37a)
- P4HB (prolyl 4-hydroxylase subunit beta)
- IRAK2 (interleukin 1 receptor associated kinase 2)
- RACK1 (receptor for activated C kinase 1)
- RPS17 (ribosomal protein S17)
- PPP1R15A (protein phosphatase 1 regulatory subunit 15A)
- ALKBH5 (alkB homolog 5, RNA demethylase)
- HSPA9 (heat shock protein family A (Hsp70) member 9)
- ADM (adrenomedullin)
- RPL9 (ribosomal protein L9)
- YWHAG (tyrosine 3-monooxygenase/tryptophan 5-monooxygenase activation protein gamma)
- NAMPT (nicotinamide phosphoribosyltransferase)
- MSANTD3 (Myb/SANT DNA binding domain containing 3)
- RPS3 (ribosomal protein S3)
- CLTC (clathrin heavy chain)
- RRBP1 (ribosome binding protein 1)
- IPO7 (importin 7)
- NFKB1 (nuclear factor kappa B subunit 1)
- MCTP1 (multiple C2 and transmembrane domain containing 1)
- EIF2S2 (eukaryotic translation initiation factor 2 subunit beta)
- CALR (calreticulin)
- P4HA1 (prolyl 4-hydroxylase subunit alpha 1)
- APLP2 (amyloid beta precursor like protein 2)
- GPATCH2L (G-patch domain containing 2 like)
- UBR4 (ubiquitin protein ligase E3 component n-recognin 4)
- SEC24A (SEC24 homolog A, COPII component)
- ZEB1 (zinc finger E-box binding homeobox 1)
- DNAJC5 (DnaJ heat shock protein family (Hsp40) member C5)
- SLC4A7 (solute carrier family 4 member 7)
- MATR3 (matrin 3)
- FNIP1 (folliculin interacting protein 1)
- RUNX1 (RUNX family transcription factor 1)
- DYNC1H1 (dynein cytoplasmic 1 heavy chain 1)
- NAV3 (neuron navigator 3)
- ABL2 (ABL proto-oncogene 2, non-receptor tyrosine kinase)
- TTC19 (tetratricopeptide repeat domain 19)
- CANX (calnexin)
- MSN (moesin)
- CEP250 (centrosomal protein 250)
- SFPQ (splicing factor proline and glutamine rich)
- NOP58 (NOP58 ribonucleoprotein)
- SPTAN1 (spectrin alpha, non-erythrocytic 1)
- FOS (Fos proto-oncogene, AP-1 transcription factor subunit)
- HSPH1 (heat shock protein family H (Hsp110) member 1)
- EIF5B (eukaryotic translation initiation factor 5B)
- GIGYF2 (GRB10 interacting GYF protein 2)
- CCDC47 (coiled-coil domain containing 47)
- COPA (coat protein complex I subunit alpha)
- CTNNB1 (catenin beta 1)
- TRA2A (transformer 2 alpha homolog)
- RPL12 (ribosomal protein L12)
- RPS8 (ribosomal protein S8)
- PCBP2 (poly(rC) binding protein 2)
- SFTPA2 (surfactant protein A2)
- ANXA5 (annexin A5)
- GLS2 (glutaminase 2)
- ADAM17 (ADAM metallopeptidase domain 17)
- FUS (FUS DNA/RNA binding protein)
- PDGFA (platelet derived growth factor subunit A)
- KIF21A (kinesin family member 21A)
- TSC22D2 (TSC22 domain family member 2)
- HNRNPU (heterogeneous nuclear ribonucleoprotein U)
- TRIP12 (thyroid hormone receptor interactor 12)
- PRRC1 (proline rich coiled-coil 1)

Decreased expression (100):
- ZBTB20 (zinc finger and BTB domain containing 20)
- TMSB10 (thymosin beta 10)
- UACA (uveal autoantigen with coiled-coil domains and ankyrin repeats)
- VIM (vimentin)
- FNDC3B (fibronectin type III domain containing 3B)
- RORA (RAR related orphan receptor A)
- HMGA2 (high mobility group AT-hook 2)
- ZMYND8 (zinc finger MYND-type containing 8)
- LDHA (lactate dehydrogenase A)
- PITPNC1 (phosphatidylinositol transfer protein cytoplasmic 1)
- BASP1 (brain abundant membrane attached signal protein 1)
- PRKCA (protein kinase C alpha)
- DST (dystonin)
- NDRG1 (N-myc downstream regulated 1)
- ATM (ATM serine/threonine kinase)
- ATXN1 (ataxin 1)
- GAPDH (glyceraldehyde-3-phosphate dehydrogenase)
- TBC1D8 (TBC1 domain family member 8)
- SLC38A2 (solute carrier family 38 member 2)
- DNER (delta/notch like EGF repeat containing)
- AHNAK (AHNAK nucleoprotein)
- IGF2 (insulin like growth factor 2)
- MTHFD1L (methylenetetrahydrofolate dehydrogenase (NADP+ dependent) 1 like)
- ERRFI1 (ERBB receptor feedback inhibitor 1)
- RAI14 (retinoic acid induced 14)
- BMPR2 (bone morphogenetic protein receptor type 2)
- FMN1 (formin 1)
- PLOD2 (procollagen-lysine,2-oxoglutarate 5-dioxygenase 2)
- ZNF609 (zinc finger protein 609)
- PHLDB2 (pleckstrin homology like domain family B member 2)
- ERO1A (endoplasmic reticulum oxidoreductase 1 alpha)
- EFNA5 (ephrin A5)
- ACTG1 (actin gamma 1)
- AKAP13 (A-kinase anchoring protein 13)
- TPM4 (tropomyosin 4)
- YBX3 (Y-box binding protein 3)
- IMMP2L (inner mitochondrial membrane peptidase subunit 2)
- PNRC1 (proline rich nuclear receptor coactivator 1)
- BCAS3 (BCAS3 microtubule associated cell migration factor)
- TANC2 (tetratricopeptide repeat, ankyrin repeat and coiled-coil containing 2)
- SLC25A37 (solute carrier family 25 member 37)
- CD44 (CD44 molecule (IN blood group))
- ERC2 (ELKS/RAB6-interacting/CAST family member 2)
- TRIO (trio Rho guanine nucleotide exchange factor)
- LMO7 (LIM domain 7)
- MYO9B (myosin IXB)
- PYGL (glycogen phosphorylase L)
- BIRC6 (baculoviral IAP repeat containing 6)
- RNF213 (ring finger protein 213)
- TGFBR2 (transforming growth factor beta receptor 2)
- ARHGEF28 (Rho guanine nucleotide exchange factor 28)
- NALCN (sodium leak channel, non-selective)
- SMYD3 (SET and MYND domain containing 3)
- POTEF (POTE ankyrin domain family member F)
- NF1 (neurofibromin 1)
- LPP (LIM domain containing preferred translocation partner in lipoma)
- IGF1R (insulin like growth factor 1 receptor)
- TMEM123 (transmembrane protein 123)
- DPYD (dihydropyrimidine dehydrogenase)
- THBS1 (thrombospondin 1)
- DDX17 (DEAD-box helicase 17)
- DENND5B (DENN domain containing 5B)
- IGF2BP2 (insulin like growth factor 2 mRNA binding protein 2)
- SEMA3C (semaphorin 3C)
- NT5E (5'-nucleotidase ecto)
- PRR16 (proline rich 16)
- VCL (vinculin)
- BCAR3 (BCAR3 adaptor protein, NSP family member)
- PARP4 (poly(ADP-ribose) polymerase family member 4)
- NAV2 (neuron navigator 2)
- PTMA (prothymosin alpha)
- ARPC2 (actin related protein 2/3 complex subunit 2)
- BTG1 (BTG anti-proliferation factor 1)
- PACS1 (phosphofurin acidic cluster sorting protein 1)
- NCOA6 (nuclear receptor coactivator 6)
- FLNB (filamin B)
- APBB2 (amyloid beta precursor protein binding family B member 2)
- PODXL (podocalyxin like)
- CDCP1 (CUB domain containing protein 1)
- CCDC91 (coiled-coil domain containing 91)
- SEMA4B (semaphorin 4B)
- RIN2 (Ras and Rab interactor 2)
- RIGI (RNA sensor RIG-I)
- AHNAK2 (AHNAK nucleoprotein 2)
- COL5A1 (collagen type V alpha 1 chain)
- CAVIN1 (caveolae associated protein 1)
- NCOR1 (nuclear receptor corepressor 1)
- NBEA (neurobeachin)
- SUMF1 (sulfatase modifying factor 1)
- RAD51B (RAD51 paralog B)
- ARID2 (AT-rich interaction domain 2)
- SERPINE2 (serpin family E member 2)
- AKT3 (AKT serine/threonine kinase 3)
- PAN3 (poly(A) specific ribonuclease subunit PAN3)
- N4BP2L2 (NEDD4 binding protein 2 like 2)
- IGFBP3 (insulin like growth factor binding protein 3)
- SVIL (supervillin)
- CAPRIN2 (caprin family member 2)
- ITCH (itchy E3 ubiquitin protein ligase)
- IGFBP4 (insulin like growth factor binding protein 4)
